# Caerulein 16132921 mouse GSE3644 sample 3586

Organism: Mus musculus
Source: Enrichr library Drug Perturbations from GEO
Set type: genes differentially expressed after treatment with a drug or compound
Resource: http://www.ncbi.nlm.nih.gov/geo/

Up-regulated or higher (402):
Lratd1, Ppa1, Wasf2, Tnfrsf1a, Esyt1, Prss1, Rpl7, Tpm3, Rac1, Rgs2, Ckap4, Cebpa, Nupr1, Rps16-ps2, Gnai3, Triobp, Actn4, Ube2j2, Tfg, Actb, Clic4, Arhgef5, Nars1, Flna, Eif5a,
Fkbp1a, Ppp2r1a, Ube2z, Larp4b, Thbs1, Cdkn1a, Top1, Eif5, Rhoa, Cnn3, Myl12a, Zglp1, Mt1, Eif6, Hspa5, Gm13363, Ippk, Sat1, Ywhag, Wsb2, B4galt1, Wdr1, Btg2, Psmd8, Rtn4,
Atp6v0c, Acot10, Pgk1, Ghitm, Gadd45b, Cldn3, Cyb561, LOC100048552, Gclc, Dennd11, Coq8b, Ubr5, Mat2a, St14, Osmr, Ceacam1, Eif3g, Golga7, Dhx15, Fgl2, Atp6v1b2, Tbrg1, Slc25a3, Ctbp2, Fam107b,
Anxa3, Tagln2, Anxa5, Irf6, Polr2l, Ugdh, Krt19, Syvn1, Rab11fip5, Ell2, Lgals9, Rpl19, Atf5, Lcn2, Tubb6, BC094435, Atf4, Tes, Socs2, Ifitm3, Rell1, Gm6756, Syt12, Sel1l3, Gpx1,
Morf4l2, Tnfrsf12a, Reg3g, Ptp4a1, Hbb-b1, Chka, 1810009J06Rik, Lgals1, Pabpn1, Eif4ebp1, Gm5526, Ca9, Pdcd6, Cycs, Gpd2, Atp6v0e, E430024C06RIK, Arpc5, Prpf8, Neat1, Gm6788, Rhbdf1, Tjp1, Rbms1, Ptms,
Mcl1, Ero1a, Ipo7, Rheb, Sqle, Itga6, Chac1, Tubb5, Cdh1, Psat1, Gng5, Gnb2, Spint1, Kel, Flot2, Cnih1, Eif3b, Ist1, Serpinb6a, Ppp4r1, Pacsin2, Ldha, Lrrc59, Fabp5, Psmd14,
Yars1, Ralgds, Cstb, Ctnna1, Tpd52, Kras, S100a11, Sdc1, Hmga1b, Zyx, Atp6ap2, Ran, Socs3, Phf10, Cdc42, Jund, Jak2, Nfatc1, Arhgdia, Niban1, Ddit4, Map2k3, Pkp3, Slc66a2, Rap1a,
Ptbp1, Srxn1, Gm19579, Arf6, Tdh, Hif1a, Slc41a1, Chmp4b, Efhd2, 1200016E24RIK, Shisa5, Litaf, Pnp, Calm1, 3930401B19Rik, Bcl2l1, Ly6a, 1200015M12Rik, S100a16, Ankrd10, Sphk1, ADSS, Pfn1, Eef2, Rnf11,
Lrg1, Xbp1, Map1lc3a, Hid1, Gm16374, Anp32b, Tmbim1, Marcks, Rps12, Eppk1, Hsp90ab1, Dusp16, Pgf, Cltc, Eif4h, Plin2, Tuba1b, Gm11847, Ets2, Dsp, Tmsb4x, Eif4a1, Capn2, Rpl37a, Fbxw11,
Akirin1, Clic1, Sqstm1, Srsf2, Tuba4a, Prpsap1, Hnrnpu, Krt8, Cep85, Rad23b, Reg3b, Atf3, Ppia, Eps8l2, Furin, Pcbp1, Zfp703, Cldn18, Eif3c, Nckap1, Hmgcs1, Atxn7l3, Rras2, Ccdc6, LOC100503055,
Klk1b9, Lypla2, Serpinb1a, Jchain, Txn1, Mat1a, Stx12, Tjp2, Gars1, Ndrg1, Adam9, Bzw1, Plp2, Slc39a14, Tuba1a, Noct, Rhob, Dbi, Rnh1, Rap1b, Ier3, Hipk2, Hspa8, Ubc, Cystm1,
Oga, Hsp90aa1, Bhlhe40, Fdx1, Actg1, Cldn6, Flnb, Snx3, Dnajb9, Gjb2, Hspb1, Ywhaq, Slc7a3, Lnx2, Vmp1, Nhsl3, GM3601, Cttn, Junb, Ybx3, Lrp10, Ppp2ca, Cnppd1, Lgals3, Gm10709,
Cic, Tmsb10, Sdcbp, Ago2, Slc3a2, Cd44, Cxxc5, Igkv6-23, Calm2, Tsc22d1, Ndufa1, Phf23, Asns, Timp1, Cd24a, Rbbp7, Bcl3, Cebpd, Nek7, Tcl1b3, Csrp1, Rela, Egr1, F11r, Dynll1,
Anxa11, Hacd1, Atp1b3, Ube2g1, LOC630855, Spp1, Myo1c, Ywhah, Myh9, Farp1, Ywhae, Jup, Msmo1, Anxa2, Ano1, Cdc42ep5, Tgfb1, Rab11a, Actr3, Picalm, Pdha1, Actn1, Plod3, Gal, Mt2,
Iqgap1, Esd, Rps26, Tnfaip8, Baiap2l1, Cldn4, Cfl1, Plpp2, GM19420, Gm3150, Cldn7, Ap1b1, Ctsb, Prss3, Rcan1, Phgdh, Uso1, Brd2, Kazn, Vcl, Rpl31-ps17, Epcam, Hba-a2, Isg20, Gm3579,
Elovl1, Arpc2, Ctsl, Sh3bgrl3, Clu, Gm10269, Eif1, Lsr, Myo18a, Ezr, Rpl31-ps12, Btg1, Tcp1, Atp5mc3, Vasp, U2af2, Tpm4, Lasp1, Cox4i1, Eif2b2, Niban2, Spns2, Dstn, M6pr, Gapdh,
Rpl26, Krt18

Down-regulated or lower (198):
Zfp526, Oat, Sptssa, Reg3d, Lamp1, Rps27a, Nbr1, Mdh1, Tmem230, Ggt1, Cpa2, Defa-rs2, Herpud1, LOC100503721, Cdc50b, Trappc10, Luc7l2, Rpl23, Gm12191, Pigf, Rplp1, Selenop, AY036118, Rplp2, Ccpg1,
Rps5, Cela1, Ap3s1, Msrb1, Iapp, Dap, Adk, Eef1a1, Etfb, Serpini2, Stard7, Serinc3, Gstm2, Cel, Pdcd4, Tmed11, Vkorc1, Ctrl, Reg3a, Mela, Tmem131, Creld2, Slc7a8, Ndufv3, Pabpc4, Manf,
Eif4a2, Rnase1, Snrpn, Sgk1, Gm8225, Tceal9, Upp2, Pcbd1, Hp1bp3, Slc35d1, Try5, Fkbp5, Prss2, Dcn, Rpl17-ps9, P4hb, Aldh1a7, Tmem97, Gorasp2, Hibadh, Gm4076, Ubb-ps, Sdf2l1, Mcfd2, Acat1,
Ivns1abp, Cpa1, Ero1b, Gp2, Rpl3, Rpl28, Sds, Rpl41, Rpl6, Pim3, Pnliprp1, Asb11, Eci2, Tle5, Rps18-ps6, Aldh6a1, Cldn10, Kif21a, Rap1gap, Psenen, Qdpr, Ahcy, Nat8, Gucd1, Dennd2b,
Rpl27a, Slc6a9, Amy2a4, Dmbt1, Rpl11, Clps, Cyp39a1, Laptm4a, Por, Ppib, Tmed2, Hadh, Gatm, Txnip, Klk1, Plin4, Plk2, Sesn1, Sycn, Slc38a3, Rpl5, Ivd, Gstm1, Prss3b, Cpb1,
Sel1l, Plpp3, Cckar, Smarca1, Rpl38, Aldh1a1, Ctrb1, Itprid2, Edem1, Reg2, Ins1, Rpl10, Tomm6, Rgs11, Retreg1, Zg16, Rnase4, Edem2, Hsp90b1, Uba52, Rpl7a, Hadhb, H1f2, Gpam, Chac2,
Appl2, Tmbim6, Ctrc, Tent5c, Glul, Rps2, Pnlip, GM19558, Klf15, Tff2, Pah, Ins2, Rps3, Gnmt, Reg1, Hpgd, Sec62, Cblif, Map1lc3b, Magt1, Fbxo31, Anpep, Rplp0, Etfa, Rps14,
Ggta1, Dbt, Tpt1, Cela3b, Ei24, Lpin1, Rps27rt, Selenos, Pdia3, Tob1, Cela2a, Bnip3, Hmgcs2, Pex11a, Cuzd1, Dnajb11, Srsf6, Pnliprp2, Ggh, Cpt1a, Wars1, Rps6-ps4

Study: GSE3644
